EOLA1
Homo sapiens, CM4AI KOLF21J CRISPRi Gene Perturbation Atlas, Harmonizome

Up-regulated genes (264):
PRSS50, NKIRAS1, IL1B, PPP1R35, IL12B, KRT86, SEC14L3, ELAVL4, DSC2, GARIN6, GHRH, OSTC, SGSM1, CIDEA, NFX1, PKIG, PCARE, GATA2, CDK5R2, VNN2, MORC1, SERPINB12, ABHD2, PCDHGA12, PTGDR2,
DNASE1L3, PAX7, FMC1, ZIC4, TMEM65, FAM107B, PTH, ARMC3, SRPK3, GSG1L, PLGLB1, MEIKIN, SLC6A3, AVP, ZNF507, MEIOSIN, MS4A12, GLUD2, DHTKD1, SDR16C5, BAHCC1, NXPE4, ADAM11, PLN, CPO,
GET4, CAPSL, STARD6, CFAP157, CIB2, CLCNKB, NECAB2, CCDC175, CFAP74, KCNK3, TRIM7, PROB1, SOX18, TEX38, DEGS2, TNS2, ZDHHC18, TMEM255A, TRUB1, FAM81B, CPLX4, DEFB109B, SSTR3, HTR1E, PECAM1,
TMEM132E, SYNE3, KRTAP13-4, VSIG10L, MYOM3, TAS1R1, HRG, NCS1, FIMP1, SIN3B, SLC45A2, C8orf34, RGPD1, TMEM88, METRNL, SDC1, SYNGR4, SYCP1, CYB561D2, LONP1, B3GNT2, HGD, NPY2R, DNAH10, PLEK2,
PSMB3, GMFG, DLK1, HMX2, C1orf105, SPHKAP, CT55, SAXO3, TAS2R43, GPRC5A, KATNIP, SEC24C, GTF2H2C, FAM180B, DCDC1, SAMD15, VGLL2, SULT1B1, MAB21L1, FOXR1, SLC22A13, DNAAF6, S100A14, PROP1, CNGB3,
ST6GALNAC2, FERMT1, STAP1, NR1H2, SNTG1, OR5H6, TUBD1, MYL7, OR52E5, AZGP1, PIGZ, SPDYE11, DOK7, OIT3, SNTN, HCST, ADCY4, SKOR2, ADAP1, OAF, AQP3, C11orf42, C9orf152, GJB2, GFRA3,
CEP295NL, LYL1, DEFB131B, TAFAZZIN, MAN1A2, DAG1, NPIPB11, SLC22A16, SLC22A11, KDM6B, POU4F1, RIBC2, OR10A5, RAET1G, S100A2, NKX6-2, SLC2A8, FADS1, FUT3, OR56A4, IQCN, NSG2, HTR4, NPIPA5, CMIP,
ASIC4, CLEC6A, ITGAM, RNF220, ACTL10, GLS2, WFDC11, OR10A6, VXN, TNNI1, IL18RAP, RIMBP2, CNTNAP1, CDHR5, CNTN5, BACH2, GALR3, HEATR9, SMIM36, TENT5C, DMBX1, DQX1, CCDC142, GPSM1, ADGRE3,
NYX, P2RY6, GABRQ, METTL4, CLEC12A, ERAP2, NIP7, SPATA22, TUB, CA7, OR13G1, PTPN20, NAA11, POLK, HLA-DOB, ABI3, DUSP9, IL2RB, SLC11A1, TRAPPC2B, CXCL2, PRDM13, C15orf62, SLC15A5, HNF1A,
OR11A1, ZSWIM9, LRRK2, CCDC166, ZNF142, TTBK1, VN1R1, SULT1A3, PLAUR, APOL1, IL16, ALX4, LRIG2, SPATA2, NLRP14, HCRT, MPDU1, CYP4B1, GAREM1, LEP, TMEM50B, CCDC27, IFNE, BMP5, PRDM6,
OR13H1, ZNF99, FOSB, WNT16, GPRC5D, DCAF4L1, MEIG1, KCNC2, TRMT1, STAT3, TMEM176A, EXD3, LMX1A, LGSN
